Set: Berbamine_NCI-H2030
Species: Homo sapiens
Database: Harmonizome dataset Tahoe Therapeutics Tahoe 100M Perturbation Atlas
Description: Berbamine perturbation in NCI-H2030 cell line (Tahoe Therapeutics)
Set type: drug perturbation
Association: gene-drug perturbation associations by differential expression of gene following drug perturbation
Measurement: gene expression by RNA-seq

Increased expression (100):
TMSB10, ERO1A, SCD, IGF2, HLA-B, FDPS, EIF1, TXNRD1, CYP1B1, MT1X, HMGCS1, ANKRD11, SIPA1L1, BASP1, SRGAP1, SRRM2, FADS2, MTHFD1L, TBC1D8, PLEC, FAM168A, RPL35A, TM4SF1, LMNA, ASTN2,
BABAM2, RPS4Y1, HSPA8, IDI1, EGR1, CFLAR, HMOX1, PITPNC1, NAMPT, COXFA4L3, RPS21, HDAC9, UBASH3B, RNF145, ZFHX3, WDR43, HLA-A, NAV3, MSMO1, RBM25, MACF1, PPP1R15A, NPC1, PPP2R2A, TPT1,
KIFC3, APP, SREBF2, BRD4, AP2B1, KDM3A, DDX5, RICTOR, PFKFB3, PTK2, SLC38A2, HLA-C, ANGPTL4, RNF213, NUMA1, GRAMD1B, SERPINE2, ITGB5, HGS, WIPF2, FLNB, CAVIN1, YME1L1, FGD6, EIF4H,
USP36, ADAR, USP3, YWHAZ, MTMR3, STC1, MATR3, SQSTM1, CASC3, TMED9, MKLN1, ACTN1, CYTH1, SOX4, ACACA, MUSK, P4HB, RDH11, TBL1XR1, B2M, SOAT2, MAP3K5, SPG7, SRRM1, SMAD3

Decreased expression (100):
- PDE4D (phosphodiesterase 4D)
- FTL (ferritin light chain)
- PM20D1 (peptidase M20 domain containing 1)
- VIM (vimentin)
- TFPI2 (tissue factor pathway inhibitor 2)
- GAPDH (glyceraldehyde-3-phosphate dehydrogenase)
- FTH1 (ferritin heavy chain 1)
- ROBO2 (roundabout guidance receptor 2)
- HSP90AB1 (heat shock protein 90 alpha family class B member 1)
- RPS27A (ribosomal protein S27a)
- HSPA5 (heat shock protein family A (Hsp70) member 5)
- NFAT5 (nuclear factor of activated T cells 5)
- WWOX (WW domain containing oxidoreductase)
- HSP90AA1 (heat shock protein 90 alpha family class A member 1)
- RPLP1 (ribosomal protein lateral stalk subunit P1)
- RPS29 (ribosomal protein S29)
- IGFBP3 (insulin like growth factor binding protein 3)
- HSP90B1 (heat shock protein 90 beta family member 1)
- FGB (fibrinogen beta chain)
- ELL2 (elongation factor for RNA polymerase II 2)
- TOP2A (DNA topoisomerase II alpha)
- YBX1 (Y-box binding protein 1)
- SAMD4A (sterile alpha motif domain containing 4A)
- RPS12 (ribosomal protein S12)
- RPS8 (ribosomal protein S8)
- ARHGAP26 (Rho GTPase activating protein 26)
- PDIA3 (protein disulfide isomerase family A member 3)
- RPL31 (ribosomal protein L31)
- HSPD1 (heat shock protein family D (Hsp60) member 1)
- RAD51B (RAD51 paralog B)
- SYNE2 (spectrin repeat containing nuclear envelope protein 2)
- PDLIM5 (PDZ and LIM domain 5)
- RPL37A (ribosomal protein L37a)
- ITGB1 (integrin subunit beta 1)
- RPS16 (ribosomal protein S16)
- MYOF (myoferlin)
- PABPC1 (poly(A) binding protein cytoplasmic 1)
- KTN1 (kinectin 1)
- UBC (ubiquitin C)
- PRKDC (protein kinase, DNA-activated, catalytic subunit)
- ENO1 (enolase 1)
- FHIT (fragile histidine triad diadenosine triphosphatase)
- DST (dystonin)
- NR4A2 (nuclear receptor subfamily 4 group A member 2)
- LDHA (lactate dehydrogenase A)
- STAT3 (signal transducer and activator of transcription 3)
- NQO1 (NAD(P)H quinone dehydrogenase 1)
- IMMP2L (inner mitochondrial membrane peptidase subunit 2)
- PDE10A (phosphodiesterase 10A)
- PHLDB2 (pleckstrin homology like domain family B member 2)
- HMGB1 (high mobility group box 1)
- ZNF207 (zinc finger protein 207)
- RPS2 (ribosomal protein S2)
- RPL7 (ribosomal protein L7)
- SEMA3C (semaphorin 3C)
- RPL36 (ribosomal protein L36)
- EFNA5 (ephrin A5)
- IL6 (interleukin 6)
- TPM4 (tropomyosin 4)
- RPS20 (ribosomal protein S20)
- NHSL1 (NHS like 1)
- RPS25 (ribosomal protein S25)
- TBCA (tubulin folding cofactor A)
- S100A6 (S100 calcium binding protein A6)
- VDAC1 (voltage dependent anion channel 1)
- DYNC1H1 (dynein cytoplasmic 1 heavy chain 1)
- MAP3K20 (mitogen-activated protein kinase kinase kinase 20)
- ERRFI1 (ERBB receptor feedback inhibitor 1)
- TUBA1B (tubulin alpha 1b)
- TASOR2 (transcription activation suppressor family member 2)
- WAC (WW domain containing adaptor with coiled-coil)
- RPL19 (ribosomal protein L19)
- SRP14 (signal recognition particle 14)
- CENPF (centromere protein F)
- SMOC1 (SPARC related modular calcium binding 1)
- RPL30 (ribosomal protein L30)
- CSNK1A1 (casein kinase 1 alpha 1)
- TAX1BP1 (Tax1 binding protein 1)
- ZSWIM6 (zinc finger SWIM-type containing 6)
- ATXN1 (ataxin 1)
- RPLP0 (ribosomal protein lateral stalk subunit P0)
- POTEF (POTE ankyrin domain family member F)
- NIPBL (NIPBL cohesin loading factor)
- CTNNA1 (catenin alpha 1)
- FGG (fibrinogen gamma chain)
- CXCL8 (C-X-C motif chemokine ligand 8)
- SLC38A1 (solute carrier family 38 member 1)
- RALGAPA1 (Ral GTPase activating protein catalytic subunit alpha 1)
- LANCL1 (LanC like glutathione S-transferase 1)
- PFN1 (profilin 1)
- S100A10 (S100 calcium binding protein A10)
- NEBL (nebulette)
- MT2A (metallothionein 2A)
- CALM2 (calmodulin 2)
- AGAP1 (ArfGAP with GTPase domain, ankyrin repeat and PH domain 1)
- CCT6A (chaperonin containing TCP1 subunit 6A)
- RPL8 (ribosomal protein L8)
- LDHB (lactate dehydrogenase B)
- PCBP2 (poly(rC) binding protein 2)
- EIF5B (eukaryotic translation initiation factor 5B)
